Organism: Homo sapiens
Source: Enrichr library LINCS L1000 Chem Pert
Set type: genes differentially expressed after treatment with a drug or compound
Resource: https://clue.io/

Up-regulated or higher (191):
AASS, ABCC6, ACAA2, ACAD8, ACAT2, ADAM17, ADCYAP1, ADH5, ADRA1A, AIRIM, AKAP9, AKR1C2, AKR1C3, ALAS1, ALDOB, ALMS1, ANK1, ANKRA2, ANP32A, ANXA11, APEH, APIP, APLNR, APLP1, APMAP,
APOE, ARF3, ARFGEF1, ARHGAP28, ASIC2, ATG9A, ATP5MJ, ATP6V0E1, ATRX, ATXN10, AURKA, AZGP1, BAZ2A, BEST2, BMP1, BMP15, BZW1, CA12, CA5BP1, CACNA1D, CACNB2, CADM4, CALCRL, CCDC144A, CCKAR,
CCKBR, CCNA1, CDC14B, CDK10, CDKN2A, CEP170, CEP85, CFH, CHIT1, CHMP6, CHRDL1, CIZ1, CLASP2, CLEC16A, CLTA, COPZ1, CORO1A, CREB3L1, CTSS, DAG1, DCTD, DDX52, DERA, DHRS12, DICER1,
DMTN, DNAH6, DNMT3L, DPF2, DPM3, DR1, DTL, DUOX2, DYNC1LI1, DYNLL1, DYRK1B, ECEL1, EDDM3B, EDEM2, EGFR, EI24, EIF2D, ELP4, ENPP1, EPHA3, EPHA7, EPS8, EPS8L1, ETF1, EXOG,
FAM234B, FAM53C, FAS, FLNA, FLT3LG, FLVCR2, FN1, FOXC2, FRS2, GADD45A, GAP43, GDF10, GHR, GLI2, GNAI3, GNAT1, GNB5, GP9, GRIK5, GTF2E2, HCG4B, HKDC1, HLA-DRA, HSPH1, IGHM,
IL16, IL6ST, ITCH, ITGA8, ITGB3, JAK3, KAT7, KHDRBS3, KIAA0753, KIF1B, KLHL22, KRT34, LAMB4, LMX1B, LSM14A, LST1, MACF1, MACO1, MAP3K4, MELK, MIS18A, NFIB, NOTCH1, NPBWR2, NR2F6,
OPRM1, OR10H2, OSGIN1, OTOF, PAGR1, PDGFRA, PLEC, PLXNA1, PMP22, PMPCA, PNKP, PNLIPRP2, PPIL2, PPP1R16B, PRKCQ, PRY, PSEN2, PTK2B, PTN, PTPRF, RAB3GAP2, RASA1, RBM15B, RFC5, RHOV,
SCP2, SLC25A14, SLC2A6, SLCO5A1, SPAG7, ST3GAL6, SULT1E1, TANK, TEX41, TIMP2, TMEM230, TMEM97, TMT1A, VWA7, WASHC3, ZNF586

Down-regulated or lower (180):
HILPDA, INF2, CTSD, SHB, SLC25A46, GBX1, AMH, RIDA, EIF3G, CHIC2, BAD, TG, ERLIN1, ADCK2, MYL9, SNTB2, ADD3, LSR, SLF2, CLINT1, RECK, ATP7A, EAF2, HLA-DMA, CDK16,
HNRNPL, HSD17B12, CARD8, CDC42EP2, PAFAH1B1, CALML3, NUS1P3, AKAP9, CAPN6, CENPS, ABHD6, ATP5MJ, MFNG, AKT1, GK2, DPT, ARHGAP25, RETSAT, DYRK2, COL6A1, ACSL5, JPT2, TFEB, KCNK15, TCF12,
CENPC, HNRNPA3P1, RFX5, C2CD2, SRC, AMD1, OXCT1, PIGK, TATDN2, CDC42, ITIH4, NAV2, CETN3, FBXO11, OLFML2B, PTPRD, KNG1, DNAH17, ULK2, LINC01565, IL17RC, CDC14A, GPATCH3, BAZ2A, SNCA,
CHD7, CROCC, PGRMC1, CD4, ARFGEF1, ATP4B, BLK, CDC27, CASP6, IGFALS, FOXD2, DOK4, ME2, B3GALT1, SGF29, P2RY13, AURKA, OGT, DDX47, G6PC2, TMEM242, GYS1, H2AZ2, CLEC1B, DPH5,
ARB2A, KCNJ14, EFCAB14, ALDOA, CRISP3, ANXA2P3, BOP1, ID2, ATP6V0C, ACTR5, GAPDH, CCDC81, ADAMTS6, RBM48, CPSF7, DUSP3, ADGRE5, SPTAN1, CNPY2, GLOD4, MOG, GPR161, TUBB6, LYRM1, SEC61A2,
COL5A1, HR44, BICD2, HESX1, MTFR1, SMNDC1, LRCH1, BTN3A1, TIMM17B, KRT8P12, ARL4C, F3, CD24, NIBAN1, NRP1, IFI44L, CALY, BLCAP, KCNJ13, CNOT6, CDKL5, CES3, KIAA0319L, CDKN2D, YRDC,
IL22RA1, RPL39L, ALDH3B1, TRAPPC6A, NTRK3, FBN1, ENTPD4, AASDHPPT, IFNA10, CAMK2G, FBN2, LILRB3, ASPN, CD84, ECPAS, CYP2A7P1, CCL22, PIK3C2B, SNRPD3, NRP2, FTSJ1, AOX1, CSTF1, NUP210, ING1,
AGPAT5, CLSPN, PDE4DIP, EML3, CRIPT

Gene set: CPC013 VCAP 24H-BRD-K64606589-10.0
